LJP006 BT20 24H-GSK-1059615-1.11
Homo sapiens, Enrichr library LINCS L1000 Chem Pert

Set type: genes differentially expressed after treatment with a drug or compound
Resource: https://clue.io/

Up-regulated or higher (116):
ABCA1, ABHD4, ACACB, ADD3, ADIRF, ADRB2, APOD, AZGP1, BAZ2B, BCL6, BTG1, CALCOCO1, CCDC28A, CCN2, CDKN1B, CFB, CLDN3, CP, CTSB, CYTH1, DEPP1, DHRS3, DPP4, DUSP6, EIF4B,
ENPP1, EPHX1, ERBB3, EYA2, F13A1, FKBP1B, FOLR1, FOXO4, GABARAPL1, GDPD5, GLRX, GLUL, GPM6B, GSN, H1-2, H2AC6, H2BC5, HBP1, HNMT, IFITM1, INPP4B, INSR, IRS2, ISCU, ISG20,
JMJD1C, KIZ, KLF9, KLHDC2, KLHL24, LGALS8, LRP10, LTF, LXN, MARCKS, MMP1, MMP10, MMP13, MSMB, MT1E, MT1F, MT1G, MT1H, MT1HL1, MT1X, MTSS1, PCK1, PECR, PIK3IP1, PITPNC1,
PLAAT4, PLIN2, PLSCR4, POLR1D, PROM1, PTPRC, RB1CC1, RGL1, RNASE4, RPL27A, RPL38, RPS11, RPS27L, RSRP1, RTN2, SAT1, SELENBP1, SELENOP, SERPINA3, SERPINA5, SERPINB9, SERPINF1, SLC44A4, SMAD3, SORL1,
SOX4, STAT6, TCN1, TF, THBS1, TMEM50A, TMSB15A, TMT1A, TNFSF10, TPBG, TPP1, TSC22D3, TWIST1, TXNIP, UBE2B, WDTC1

Down-regulated or lower (75):
AK4, AKAP12, AKR1B10, ATP1B1, BNIP3, BZW2, C1QBP, CAV1, CAVIN1, CD200, CDC45, CDC6, CDK4, CENPU, CLIC3, CNN1, CSE1L, CSRP1, CTPS1, CYCS, DCTPP1, EIF5A, ENO1, ENOPH1, EXT1,
FCER1A, GAGE3, GALE, GGCT, GINS2, GLS, GNG11, HOPX, HPGD, IDH3A, IMPA2, KLF4, KRT18, LAPTM4B, MAGEA3, MAGEA6, MBOAT7, MCM3, MCM6, MMP12, MRPL12, MYOF, NME1, NOC3L, NOP16,
NPM1, NPR3, ODC1, P3H2, PAICS, PEA15, PFKP, PGM1, PLBD1, PMP22, PNP, PPARG, PPP1R3C, PRMT1, RAN, RANBP1, RFC2, SQLE, SRM, TAGLN2, TLCD3A, TPM1, TPM4, TYMS, XIST
